Organism: Homo sapiens
Source: Enrichr library LINCS L1000 Chem Pert
Set type: genes differentially expressed after treatment with a drug or compound
Resource: https://clue.io/

Up-regulated or higher (58):
TMEM45A ICMT PDCD4 CXCL8 TSPAN7 DHCR24 SERPINA1 SORD RIDA ANO10 EDEM1 PFKM PRTN3 CRLF1 IFITM3 NBEAL2 TNNT1 ATP6AP2 SCG5 ENO1 NREP SFTPB CUL4B SPTSSA PAN2
DHCR7 HAL SPARC SEL1L3 TMBIM6 HSD17B4 WASF3 TGFA SERPINE2 TSPAN6 RPS4Y1 IFITM1 ME1 KRT18 TARP SPAG4 TSPAN8 NMU GOLM1 IFITM2 SUCLG2 TLR4 P4HB THBS2 CDH2
SLC1A4 PRDX2 APOD G6PD PDLIM2 STAR RUBCNL ACAT1

Down-regulated or lower (90):
ACKR3, ADO, ATF3, ATP1B1, AURKA, B3GNT2, BAG3, BAMBI, BCAS1, BIRC3, CDC25A, CDCA4, CEBPA, CEBPB, DDIT4, DDX28, DNAJB1, DUSP4, EGR2, EIF5, EPAS1, FASTKD5, FCGBP, FGFR2, GABPB1,
GAS1, GATA3, GATA6, GSPT2, HES1, HSPA2, ID1, ID2, ID3, IER2, IER3, IER5, JADE2, JUNB, KDM5B, KIN, LHFPL2, MAD2L1BP, MAFF, MAPK6, MCL1, METTL18, MRPS30, MYC, NCK1,
NET1, NFIL3, NFKBIA, NOL11, NPY1R, NR4A3, NRIP1, NUP62, NXT1, PBX1, PFKFB3, PHLDA1, PROM1, PTGER4, RBM15, RBM34, RGS1, RIOX1, RNF138, RPP38, RRS1, SAMSN1, SGK1, SLC30A1, SMAD7,
SOX9, STAM, SUV39H1, TFAP2A, TIPARP, TNFRSF21, TOX3, TRIB3, TSKU, WEE1, XBP1, XIST, ZFP36, ZFP36L2, ZNF124

Gene set: LJP005 MCF7 3H-CGP-60474-3.33
